# wortmannin-7002

Organism: Homo sapiens
Source: Harmonizome dataset CMAP Signatures of Differentially Expressed Genes for Small Molecules
Set type: small molecule perturbation
Association: gene-small molecule associations by differential expression of gene following small molecule perturbation
Measurement: gene expression by microarray

Increased expression (99):
ALDH1L1, ALDOB, APOE, ARHGEF1, BNIP3L, C10orf95, C14orf93, C19orf73, CALHM2, CCNG2, CD44, CD82, CEACAM5, CFLAR, CRKL, CRYBG3, CYLC1, CYP1A1, DACH1, DDR1-DT, DNAJB12, DNMT3A, ELOVL4, EPHA1, EPOR,
ERN2, FZR1, GGA3, GM2A, GPR153, H2BC14, H2BC17, H4C4, HAAO, HBP1, HSD17B11, IDS, IFITM1, ING4, INPP5B, INSR, IRS2, KDM5A, KLHL24, LINC03124, LMF1, LOC730101, LPIN1, MAFF, MAP3K20,
MAP4, MAPK8, MAPK8IP3, MAPT, MIIP, MSMB, MTA1, NCAPH2, NF1, NPFFR1, OGFOD3, ORC5, PAFAH2, PATZ1, PBXIP1, PDAP1, PIP5K1C, PPP3R1, PRICKLE3, PRKAR1B, PRRG2, PTPRCAP, PTPRE, RECQL5, RIN2,
RNF122, SCAPER, SGCG, SGSM2, SIX2, SLC2A10, SLIT2, SOX13, STON1, TAPBP, TNFAIP1, TRIB2, TTC23, VAMP2, YIF1B, YPEL5, ZCCHC24, ZMAT5, ZNF10, ZNF287, ZNF589, ZNF606, ZNF816, ZNF821

Decreased expression (98):
CIDEC, CEBPA, LRRC61, MVD, MMP9, CDR2L, PLEKHM2, PHLDA2, SH2B3, SPRYD7, NBEAL2, ZDHHC18, SLC25A22, OSMR, KLHL21, CYP27B1, ASPSCR1, OTUD3, NOCT, MFSD12, MTA2, DOCK1, CPTP, STEEP1, OGDH,
PLD3, RAB32, LIG4, LRRC20, STAG3, ST3GAL5, KLF2, ZNF778, VAV1, CEP72, SFT2D2, USP36, CHAC1, URB2, ZNF350, RNF2, KREMEN2, OR7E47P, WDR91, ATAD5, STAG3L4, SULT2B1, RAB23, FHOD1, SLC8B1,
MBTPS2, CABYR, BTF3P12, TRAF2, MAPK12, SPAG7, FA2H, ZSCAN26, GFOD1, HCFC2, IMPA1, PIK3R2, LRP5, FBXO22, TRMU, LRFN3, BMP4, PALS2, NHEJ1, BAK1, ASH1L, CHST10, SHPK, GRWD1, NRGN,
ATAD3A, B3GAT3, PBLD, LIN7B, CLSPN, VPS54, DDX43, MBTD1, DUSP5, C14orf132, C21orf91, DOLK, NDE1, AXIN1, ZNF254, GPATCH3, KMT5A, ZNF787, ZNF324, LY6D, UTP20, ZNHIT2, SLC12A8
